Organism: Homo sapiens
Source: Enrichr library RNAseq Automatic GEO Signatures Human
Set type: genes differentially expressed between conditions of a GEO RNA-seq study

Up-regulated or higher (250):
ABHD4, ABTB1, ACSF2, ADCY9, AHNAK2, AHR, AKAP13, ALS2CL, ANGPTL4, ANTXR1, AP000769.1, ARHGAP1, ARHGAP29, ARID3A, ARID5B, ARL4C, ARMC9, ARRDC3, ATP8B1, ATP9A, ATXN1, BACH1, BCL6, BMF, BNIP3L,
C1orf198, C1RL, C3, CABLES1, CABP7, CALCOCO1, CALD1, CAMK2D, CBLB, CCDC80, CCDC9B, CCN2, CCNG2, CDC42EP3, CDKN1A, CEACAM19, CEMIP2, CHD2, CHRDL1, CITED2, CLDN1, CLIC4, CNN2, COL1A1, COL4A5,
COL5A2, CPA4, CREB5, CUX1, CXCL8, CYBRD1, CYTH3, DAB2, DCBLD2, DCDC2, DDIT4, DDX60L, DKK3, DLG1, DNAJB6, DNMT3B, DPY19L3, DRAM1, DUSP1, EDN1, ELFN2, EPAS1, ESYT2, F3, FAM167A,
FBN1, FILIP1L, FLRT2, FN1, FOXL1, FOXN3, FSTL1, GAS6, GDA, GLRX, GM2A, GNS, GOPC, GPRC5A, GREM1, GSN, H2AC6, H6PD, HAPLN1, HBP1, HIF1A, HLA-E, HMGA2, HTR7P1, ICAM1,
IFIT2, IGFBP3, IGFN1, IL18, IL1B, IL6, INHBA, IRS2, ITGA3, ITGB2, ITGB8, ITM2B, JMY, KDM3A, KDM5B, KHNYN, KLHL24, L1CAM, LACTB, LAMC2, LEPROT, LGR4, LHFPL2, LIMA1, LIMCH1,
LIPA, LOX, LRP1, LTBP2, MAGED2, MAP3K7CL, MAP7D3, MEAK7, MEGF9, MFGE8, MIMS2, MSRB3, MT1L, MTURN, MVP, MXD4, MYOF, NABP1, NBPF19, NCOA3, NEDD4, NEDD4L, NEGR1, NEK6, NEXN,
NID2, NNMT, NR2F2, NRBP2, NREP, NT5E, OGFRL1, OPTN, OXTR, P3H2, PAIP2, PBXIP1, PCDHGA10, PCDHGC3, PDE4DIP, PDP1, PGM1, PGPEP1, PHLDB2, PIK3IP1, PJA2, PLAC8, PLAT, PLAU, PLCB4,
PLCD3, PLCG2, PLIN3, PNRC1, PPME1, PPP1R3B, PRICKLE1, PSG1, PSG5, PTPN13, PTPN14, PTPN21, PTPRB, PXDN, RALGPS2, RAPGEF3, RBMS3, RBPJ, RHOBTB1, RIOK3, RNF144B, S100A6, SATB1, SCG5, SEMA3C,
SEMA7A, SERPINB1, SERPINB2, SH3BP4, SLC16A6, SLC22A15, SLC2A3, SLC37A2, SLC38A2, SOD2, SORT1, SPTLC2, SRGN, SSH1, STAT2, STC2, STING1, STMN3, SYNE1, TACSTD2, TAGLN, TANC2, TBC1D2, TENM4, TGFB2,
TGFBR1, THBS1, THRB, TIMP2, TINAGL1, TLCD2, TMEM132B, TNFRSF6B, TP53INP1, TP53INP2, TRIM22, TSC22D1, TSC22D2, TSPAN31, TUBA1A, TXNIP, UBE2H, VGLL4, VMP1, WDR1, WNT5A, WSB1, WWTR1, YPEL5, ZSWIM4

Down-regulated or lower (250):
PTTG1, NCAPD2, CCNB1, TFRC, CDCA5, WDHD1, HMGB1, DKC1, SHCBP1, PNP, RACGAP1, MCM10, RARS1, CENPE, GINS4, CENPU, AURKA, DHFR, UNG, NDC1, CDCA3, MRPS2, TPM3, SLC5A6, KIF4A,
ESCO2, TYMS, SLC29A1, TAP2, CCNB2, KIF20A, TRAP1, YWHAH, SFXN1, CCNA2, KIF20B, GMNN, ORC1, CSE1L, WBP11, TK1, ABCF1, ATAD2, FLOT1, FOXM1, SKA3, DLGAP5, MCM2, ELOVL5, MCM3,
KNTC1, KIF11, FKBP5, PLK4, LMNB1, TPX2, TMEM109, CLUH, TCOF1, DEPDC1, TMEM97, PFAS, GTSE1, POLQ, LIG1, NMD3, BIRC5, NOP56, ARHGAP11A, NCAPD3, FAM111B, CHAF1A, KIF1C, LRRC59, TCF19,
TMPO, KIF2C, CIP2A, DNAJC5, ESM1, MSH6, POLE, HNRNPAB, RANGAP1, FASN, RANBP1, DNAJC9, SMC4, NUP153, SMPD4, UBE2S, USP1, GSTP1, CENPO, SFN, TIMELESS, FANCG, RAD54L, NEK2, CDC25A,
AURKB, SSRP1, SPAG5, PHF19, LMNB2, TONSL, PBK, TRIP13, FEN1, SRPRB, KIFC1, BRIX1, CEP55, NUP50, FOSL1, PRR11, KIF15, GMPS, CCNE2, FANCA, EXO1, PA2G4, CKS2, PIEZO1, BUB1B,
IFRD2, DTL, MRPL3, TTK, ICMT, DDX11, DNMT1, SACK1D, CDKN3, CDK4, DDIAS, H2AZ1, KIF18B, SMC2, SRSF7, SLC7A5, CDC20, FANCI, AMD1, MCM5, LYAR, MYBL2, NCAPG2, CENPF, KPNA3,
PAICS, RAD51AP1, FBXO5, C19orf48P, STIL, CKS1B, CDK2, CIT, GEMIN5, RRM1, IPO11, ASF1B, RPL22L1, MCM4, CDT1, BUB1, PPRC1, TUBA1B, CKAP2L, MCM8, HJURP, CKAP5, CKAP2, ZWINT, KIF22,
TAF15, HSPD1, CHAF1B, RECQL4, HELLS, BZW1, FANCD2, CCNF, MCM7, NASP, IPO4, MKI67, TOP2A, KNSTRN, PLK1, KNL1, CDCA8, SETD3, ZNF367, BRCA1, NDC80, SUPT16H, PRC1, PCNA, CLSPN,
CDCA4, TGFB1, TUBB4B, NCAPH, VTI1B, RFWD3, NAE1, CACYBP, NAA15, HMGB2, ASPM, SGO2, TACC3, CD320, CDK1, CDC6, TOPBP1, UHRF1, INCENP, NSD2, RRM2, BRCA2, MCM6, NUP188, ABCF2,
KPNA2, ODC1, ANLN, MELK, RPL14, PLXNA2, UBE2C, NCAPG, IQGAP3, HMMR, KIF14, TFPI2, NUF2, SPHK1, PABPC4, CDCA2, SDC1, ESPL1, MAD2L1, STIP1, H2AX, KIF23, NUSAP1, CHORDC1, TROAP

Set: 6Mer Seed Toxicity Micrornas GSE135453 7
Study: GSE135453
